Set: sulfamethoxypyridazine-4733
Species: Homo sapiens
Database: Harmonizome dataset CMAP Signatures of Differentially Expressed Genes for Small Molecules
Set type: small molecule perturbation
Association: gene-small molecule associations by differential expression of gene following small molecule perturbation
Measurement: gene expression by microarray

Increased expression (100):
- SETBP1 (SET binding protein 1)
- PCDHGB6 (protocadherin gamma subfamily B, 6)
- DTX2 (deltex E3 ubiquitin ligase 2)
- IBSP (integrin binding sialoprotein)
- ELOA2 (elongin A2)
- FGB (fibrinogen beta chain)
- BTN3A3 (butyrophilin subfamily 3 member A3)
- EDA (ectodysplasin A)
- CEACAM3 (CEA cell adhesion molecule 3)
- SVEP1 (sushi, von Willebrand factor type A, EGF and pentraxin domain containing 1)
- MTSS2 (MTSS I-BAR domain containing 2)
- HOXD13 (homeobox D13)
- COL3A1 (collagen type III alpha 1 chain)
- ANKRD2 (ankyrin repeat domain 2)
- PDE4DIP (phosphodiesterase 4D interacting protein)
- IGHM (immunoglobulin heavy constant mu)
- SRPX2 (sushi repeat containing protein X-linked 2)
- TRAC (T cell receptor alpha constant)
- SNRK (SNF related kinase)
- HOXB9 (homeobox B9)
- IGSF6 (immunoglobulin superfamily member 6)
- ANXA2P1 (annexin A2 pseudogene 1)
- BAZ2A (bromodomain adjacent to zinc finger domain 2A)
- RGS4 (regulator of G protein signaling 4)
- SERPINE1 (serpin family E member 1)
- SIGLEC8 (sialic acid binding Ig like lectin 8)
- PTHLH (parathyroid hormone like hormone)
- GRIK5 (glutamate ionotropic receptor kainate type subunit 5)
- DSPP (dentin sialophosphoprotein)
- RNF125 (ring finger protein 125)
- MSR1 (macrophage scavenger receptor 1)
- CCR7 (C-C motif chemokine receptor 7)
- KIF1C (kinesin family member 1C)
- RBFOX1 (RNA binding fox-1 homolog 1)
- IFNA14 (interferon alpha 14)
- CHRNG (cholinergic receptor nicotinic gamma subunit)
- DKKL1 (dickkopf like acrosomal protein 1)
- CNTN1 (contactin 1)
- CCL21 (C-C motif chemokine ligand 21)
- HTR3A (5-hydroxytryptamine receptor 3A)
- CCL27 (C-C motif chemokine ligand 27)
- TCP11L1 (t-complex 11 like 1)
- VCAN (versican)
- RNF126P1 (ring finger protein 126 pseudogene 1)
- ALOX15B (arachidonate 15-lipoxygenase type B)
- DPYS (dihydropyrimidinase)
- COL1A1 (collagen type I alpha 1 chain)
- AFDN (afadin, adherens junction formation factor)
- NRF1 (nuclear respiratory factor 1)
- KCNH1 (potassium voltage-gated channel subfamily H member 1)
- SSX1 (SSX family member 1)
- LYVE1 (lymphatic vessel endothelial hyaluronan receptor 1)
- TRMT1 (tRNA methyltransferase 1)
- ATP8A1 (ATPase phospholipid transporting 8A1)
- SCN1B (sodium voltage-gated channel beta subunit 1)
- RGS12 (regulator of G protein signaling 12)
- IL1RN (interleukin 1 receptor antagonist)
- XDH (xanthine dehydrogenase)
- MYT1 (myelin transcription factor 1)
- SCN10A (sodium voltage-gated channel alpha subunit 10)
- MIR622 (microRNA 622)
- IKZF1 (IKAROS family zinc finger 1)
- SSX3 (SSX family member 3)
- NAG18
- POM121L2 (POM121 transmembrane nucleoporin like 2)
- ANGPT4 (angiopoietin 4)
- SYDE1 (synapse defective Rho GTPase activating protein 1)
- H3C3 (H3 clustered histone 3)
- RPL35A (ribosomal protein L35a)
- COMP (cartilage oligomeric matrix protein)
- NRG1 (neuregulin 1)
- LOX (lysyl oxidase)
- HEXIM1 (HEXIM P-TEFb complex subunit 1)
- TCP10L3 (t-complex 10 like 3 (pseudogene))
- CCL19 (C-C motif chemokine ligand 19)
- CD28 (CD28 molecule)
- SPRR1A (small proline rich protein 1A)
- BAZ2B (bromodomain adjacent to zinc finger domain 2B)
- GABRQ (gamma-aminobutyric acid type A receptor subunit theta)
- CSPG5 (chondroitin sulfate proteoglycan 5)
- HNRNPD (heterogeneous nuclear ribonucleoprotein D)
- LOC100127972
- MEF2D (myocyte enhancer factor 2D)
- TMT1A (thiol methyltransferase 1A)
- SRSF7 (serine and arginine rich splicing factor 7)
- MRAS (muscle RAS oncogene homolog)
- MALL (mal, T cell differentiation protein like)
- NIPAL3 (NIPA like domain containing 3)
- PRKCA (protein kinase C alpha)
- PPP1R2C (PPP1R2 family member C)
- EPAS1 (endothelial PAS domain protein 1)
- CLTA (clathrin light chain A)
- SPAG8 (sperm associated antigen 8)
- TNFSF10 (TNF superfamily member 10)
- OGG1 (8-oxoguanine DNA glycosylase)
- DNAJB5 (DnaJ heat shock protein family (Hsp40) member B5)
- SERPINB13 (serpin family B member 13)
- SHANK2 (SH3 and multiple ankyrin repeat domains 2)
- ATP2B3 (ATPase plasma membrane Ca2+ transporting 3)
- MR1 (major histocompatibility complex, class I-related)

Decreased expression (98):
MYL12A, TRIM25, PTK6, ENTREP1, DENND4A, INPP1, CCDC6, WDR62, IFI6, SLC12A8, ZNF35, SMAD5, ZBTB48, OR7E47P, SCYL2, STAG3L4, ACAD10, MANBA, KPNA5, CUZD1, ZBTB6, MDM4, NFKBIL1, CD82, KITLG,
TMA16, ZNF551, IFNAR1, TUBA3C, PIP5K1A, LRIG1, OPA3, OTUB2, POLR3D, RPUSD2, HSPA1L, HSD17B14, SPRYD7, CCDC88C, ZNF816, ARHGAP45, ADGRG2, PCDHB8, NPFFR1, TMEM38B, ACSL4, RAD51AP1, NPIPB3, ZNF16, NR1D2,
GBP2, CRYBG3, HERC4, ARL15, GID4, C6orf47, CLCN5, PIM1, ELP6, TNKS2, MTCP1, ZNF675, CBL, F2R, PER3, DHDDS, GPALPP1, CAMK1, HNRNPUL2, RRAGB, AGMAT, RPL13P5, VPS54, HAMP, KMT5A,
HAUS6, CCDC85C, ZNF253, MBTPS2, BGLAP, DNAJC28, SIX1, CES3, PRF1, ZNF134, QSER1, SERPINE2, CST6, FOXC1, PRSS53, LTBP2, PUS7L, PLEKHA2, EPHX2, ZBTB44, SNX16, CDK20, HMOX1
